# BRD-K21771537

Organism: Homo sapiens
Source: Harmonizome dataset LINCS L1000 CMAP Chemical Perturbation Consensus Signatures
Set type: small molecule perturbation
Association: gene-small molecule associations by differential expression of gene following small molecule perturbation
Measurement: gene expression by L1000 assay

Increased expression (232):
PRR16, VPS52, TMEM39B, TMA16, KCNH6, KRT12, SOCS5, PPP1R11, HBD, KRTAP1-1, TEAD4, SRD5A3, SOCS3, MRPL2, NHERF2, SEMG2, TBCCD1, C11orf68, MYBPC2, CNKSR1, KCNB2, IFITM2, MEST, MSX2, ZFP69B,
SEMG1, DLGAP5, GCM2, TGFB1I1, GLP2R, FAM3A, FADD, SIRT5, LEPR, POLR3B, GREM2, PIGV, USP5, TNNT3, ONECUT2, SPATA31F2P, B3GALT2, KCNH1, ARHGAP22, BMP8B, SPTA1, CTPS1, TNIP3, GYPA, FLOT1,
CREB3L1, DPPA4, EXOSC1, ATP1B4, TRIAP1, CUTA, DACT1, SLITRK3, AGBL3, GTF3C2, NOX3, KRT14, CHRM3, RMND5B, PAX4, KLF1, JPH3, C9, ADD2, SCARF1, BICRAL, APEX2, LCN2, TBCC, OXT,
DCAF8, CNPY3, ZNF157, TBX5, TRA2B, DHODH, PFN1, SLCO1B1, MAGIX, SART3, YARS2, THAP4, HTN1, SMR3A, HTR2C, VGLL3, CDH8, FXN, RCAN2, APBA3, ZMYM4, NTF3, TFAP2A, PIMREG, H2BC11,
ARB2A, CYP2C19, TRPC4, SOX12, PDLIM7, UTP25, CYP3A7, SCN11A, MIA2, IL12B, TRIM32, STATH, CXCR2, HDGF, KARS1, ARSJ, ACTR3, TRMT5, PANK4, TRIM58, NUP62, RTL8A, SAGE1, LCOR, PARVB,
CAVIN1, FCGR3B, MORC1, MACROD1, GRK6, LDLRAP1, HECW1, ETNK2, RAB1B, ADGRA2, DDX19A, NELFB, RNF17, MTHFSD, HRC, LRP6, TAX1BP3, ZBTB22, UQCRC1, EGFL7, ZNF214, JUNB, GPKOW, PRR4, TNFSF4,
F10, NACA2, MPPED2, ENO3, HTN3, GABRR1, ADAM12, TNNI2, C1orf216, KEAP1, CFTR, GPR176, RNF220, H2BC15, FPR1, RGS4, UMPS, ZMYM3, CSTF2T, HAX1, NPC1L1, DHPS, CTAG2, AKR1D1, NEUROD1,
CLSPN, KLK3, KNL1, ST7L, FRS3, SLC38A4, CACNA1S, SH2D4A, ZNF81, NUAK1, ZNF674, MAGEF1, CHMP7, IMPG1, PDE6C, PTGFR, MYL9, TPM2, AP1M2, HMGN2, CACNG4, ST8SIA3, SIX2, GCNT4, TTI1,
SERPINF2, BTN3A3, SNHG3, IFITM3, KCNJ2, ZNF780B, CMKLR2, UROD, UTS2, PCYOX1L, DVL1, CFHR4, APOBEC3A, RHBDL1, YWHAE, BTBD2, GLRA3, WWP2, IRF2BP1, SLC30A4, LECT2, GABRA3, CENPB, FAT2, INTS3,
AQP9, SLC4A1, MYH4, RASIP1, TMEM186, PSRC1, PMF1

Decreased expression (182):
FGD6, USP16, ANKHD1, IDE, ST3GAL5, PDE8A, AKAP13, CCL14, RPGR, GABPA, RALGAPB, CTSH, UTRN, STRN, EML4, PDK3, GMCL1, RAB3GAP2, DNAJC10, ZNF273, EZR, OGA, GDE1, SCP2, RETREG1,
ZDHHC11, SPAG9, TAOK3, SH2D1A, RNFT1, ELAVL1, SPP1, SMOX, USP34, TMEM135, NDC1, GNA13, FLRT1, SWAP70, GID8, ANGPTL4, LMO3, LRRFIP2, ISG20, VPS13D, HACD3, ACSBG1, ENTREP1, HSP90AA1, MIR22HG,
TAX1BP1, MAP3K2, CHP1, PEX1, CA5B, KIF1B, NT5DC3, ZNF14, LRRFIP1, ID2, RBMS2, RNF14, MAP3K1, PMM1, DCLK1, CCP110, PROSER1, EPS8, LUZP4, ZNF253, SCD, PMS2P3, OSTM1, RPS3A, DYNC2H1,
ARHGAP32, LRP8, SNX10, C21orf91, OMG, INSIG1, ZNF43, SRI, RPS6KB1, NOLC1, ITPR1, CANX, PI15, MAFG, CALCOCO2, STX3, UEVLD, AFF4, ZNF277, ZNF432, RNF19A, STOM, ZNF211, CGGBP1, IDH3A,
CPD, TLE3, HSPA14, TDRD3, VAMP7, TRAM1, APOE, ADPGK, SRSF10, SPTLC2, UCHL5, SGPP1, TAF4B, RIPK1, ATP12A, DYNC1H1, RPLP1, CYP11B2, GLRX, GNAI3, ZNF286A, MYCBP2, WDR48, SRPK2, PLP1,
FKBP5, KRT2, MFSD6, WDR55, SLC1A3, SOD1, ATP1B3, TTLL3, RPS6KA5, MTF2, ANXA13, RPSA, MARK3, UBE2H, CD5, CHMP2B, LGALSL, HSD17B12, DUSP14, RNF13, GORASP2, CRYL1, MREG, GLUD2, PEX3,
RCN2, GGCT, ZNF506, CSNK1A1, POM121, PTPRN2, PTPN1, RPS11, TGM5, NMB, TRAK1, STK24, HPGD, CES3, EEF1A1, PRNP, LARP7, BZW1, CGRRF1, SAP30, EIF2S2, AGPAT3, DTX4, PSMD14, BPNT2,
DHX40, PER1, CD163, UBE2V1, ME2, SMPD3, B3GNT2
